Gene set: Perturb_13978_OE_RNU11_SRP178463
Species: Homo sapiens
Database: Harmonizome dataset PerturbAtlas Signatures of Differentially Expressed Genes for Gene Perturbations
Description: OE perturbation targeting RNU11 in neuron cell (Study accession: SRP178463) (PerturbAtlas)
Set type: gene perturbation
Association: gene-gene perturbation associations by differential expression of gene A following perturbation of gene B
Measurement: gene expression by RNA-seq

Increased expression (97):
SCUBE3, FLT1, ADAM19, ADGRG1, ID3, NTSR1, ID1, TNFSF15, LTBP1, MEDAG, LOX, MFAP2, NOTCH3, TAGLN2, NEK7, SOX9, SLC6A2, MFAP5, ITGA5, ANPEP, CD44, SLC6A6, GPR68, ENC1, LAMB3,
PEAR1, GPER1, ANGPT2, ADAMTSL1, PRELP, SMTN, KIAA1549L, ENG, SH2D3C, ZNF703, TAGLN, OSMR, PLXNA4, CCN4, SLC35E4, GLIPR1, NOTCH1, MMP16, MARCKSL1, MMP28, HMGA2, PROCR, KIFC3, SPHK1, NDRG1,
ABCA1, NAV1, STX1B, XYLT1, SERPINE2, HES1, VEGFC, FZD7, PLAT, GMNN, CCDC80, ARSI, SCD, ITGA1, FOXC2, POSTN, KIF21B, FZD8, TEK, LRRC17, LDHA, KCNJ15, RAB17, DIAPH1, QPCT,
SREBF1, KCNA1, GRIP2, TUBA1A, SYNPO, TINAGL1, MGAT5, COTL1, PRAG1, C6orf132, SULF1, TNFAIP6, EFR3B, RAPGEF3, LXN, PTGES, KLHL4, FXYD5, PLPPR4, CYP27C1, SOD3, ALCAM

Decreased expression (93):
- ADA (adenosine deaminase)
- FTH1 (ferritin heavy chain 1)
- L1CAM (L1 cell adhesion molecule)
- SULT1C2 (sulfotransferase family 1C member 2)
- KLF9 (KLF transcription factor 9)
- MAN1C1 (mannosidase alpha class 1C member 1)
- ABCA7 (ATP binding cassette subfamily A member 7)
- DDIT4 (DNA damage inducible transcript 4)
- TP53I11 (tumor protein p53 inducible protein 11)
- TM7SF2 (transmembrane 7 superfamily member 2)
- STYXL2 (serine/threonine/tyrosine interacting like 2)
- MMP11 (matrix metallopeptidase 11)
- LCNL1 (lipocalin like 1)
- ACKR3 (atypical chemokine receptor 3)
- ACVR1C (activin A receptor type 1C)
- CILP (cartilage intermediate layer protein)
- FTL (ferritin light chain)
- CTSH (cathepsin H)
- TFRC (transferrin receptor)
- GPNMB (glycoprotein nmb)
- ALDH3B1 (aldehyde dehydrogenase 3 family member B1)
- TAPBPL (TAP binding protein like)
- SLC43A2 (solute carrier family 43 member 2)
- UAP1L1 (UDP-N-acetylglucosamine pyrophosphorylase 1 like 1)
- PELI2 (pellino E3 ubiquitin protein ligase family member 2)
- ANGPT1 (angiopoietin 1)
- SLC25A29 (solute carrier family 25 member 29)
- SHISA9 (shisa family member 9)
- NHLRC3 (NHL repeat containing 3)
- CLEC3B (C-type lectin domain family 3 member B)
- TENM2 (teneurin transmembrane protein 2)
- MEGF9 (multiple EGF like domains 9)
- CTSL (cathepsin L)
- UNC5D (unc-5 netrin receptor D)
- CASP1 (caspase 1)
- ALOX5 (arachidonate 5-lipoxygenase)
- ABCA3 (ATP binding cassette subfamily A member 3)
- IL34 (interleukin 34)
- HTR2B (5-hydroxytryptamine receptor 2B)
- HMGCS1 (3-hydroxy-3-methylglutaryl-CoA synthase 1)
- HAVCR2 (hepatitis A virus cellular receptor 2)
- MOSPD2 (motile sperm domain containing 2)
- DBP (D-box binding PAR bZIP transcription factor)
- SLC16A14 (solute carrier family 16 member 14)
- MYBPC2 (myosin binding protein C2)
- CTSK (cathepsin K)
- B4GALT1 (beta-1,4-galactosyltransferase 1)
- TIPE3 (TNF alpha induced protein 8 like 3)
- TRIM9 (tripartite motif containing 9)
- ABCA6 (ATP binding cassette subfamily A member 6)
- IGFBP5 (insulin like growth factor binding protein 5)
- UBE2L6 (ubiquitin conjugating enzyme E2 L6)
- CCND3 (cyclin D3)
- KLHL41 (kelch like family member 41)
- KLF13 (KLF transcription factor 13)
- SLC16A6 (solute carrier family 16 member 6)
- CCN5 (cellular communication network factor 5)
- AMDHD2 (amidohydrolase domain containing 2)
- ANTXR1 (ANTXR cell adhesion molecule 1)
- UBA7 (ubiquitin like modifier activating enzyme 7)
- TCN2 (transcobalamin 2)
- KLHL24 (kelch like family member 24)
- STEAP4 (STEAP4 metalloreductase)
- DPP7 (dipeptidyl peptidase 7)
- CXCL14 (C-X-C motif chemokine ligand 14)
- RAB39B (RAB39B, member RAS oncogene family)
- FZD5 (frizzled class receptor 5)
- CMTM3 (CKLF like MARVEL transmembrane domain containing 3)
- FAM111A (FAM111 trypsin like peptidase A)
- SCN5A (sodium voltage-gated channel alpha subunit 5)
- LGR5 (leucine rich repeat containing G protein-coupled receptor 5)
- HS6ST2 (heparan sulfate 6-O-sulfotransferase 2)
- PAPLN (papilin, proteoglycan like sulfated glycoprotein)
- WSB1 (WD repeat and SOCS box containing 1)
- WEE1 (WEE1 G2 checkpoint kinase)
- RGS11 (regulator of G protein signaling 11)
- OLFML2A (olfactomedin like 2A)
- ADAMTS9 (ADAM metallopeptidase with thrombospondin type 1 motif 9)
- ATP1B1 (ATPase Na+/K+ transporting subunit beta 1)
- SLC12A7 (solute carrier family 12 member 7)
- RASSF6 (Ras association domain family member 6)
- NOL3 (nucleolar protein 3)
- FLCN (folliculin)
- KCNK15 (potassium two pore domain channel subfamily K member 15)
- ASS1 (argininosuccinate synthase 1)
- HSD17B8 (hydroxysteroid 17-beta dehydrogenase 8)
- CD34 (CD34 molecule)
- S100A3 (S100 calcium binding protein A3)
- NEMP1 (nuclear envelope integral membrane protein 1)
- FAM107A (family with sequence similarity 107 member A)
- SERINC5 (serine incorporator 5)
- ACVR2A (activin A receptor type 2A)
- RFTN1 (raftlin, lipid raft linker 1)
